Determine Change Happens Taste GSE85308 1
Mus musculus, Enrichr library RNAseq Automatic GEO Signatures Mouse

Study: GSE85308
Set type: genes differentially expressed between conditions of a GEO RNA-seq study

Up-regulated or higher (250):
Sowahb, Ctxn1, Pf4, Igsf5, Cnksr1, Adcy8, Tnfrsf21, Gm7334, Cetn2, Dmbt1, Tm2d2, Jakmip2, Gpatch3, Snrpb2, Upk3bl, Sec11a, Gm2a, Alg14, Gm10157, Smim33, Pcdhga8, Supt7l, Cstf2t, Mrpl1, Nme3,
Ier2, Alms1-ps2, Hsbp1l1, Anxa3, Arl6ip1, Sbp, Ift70b, Pla2g7, Tmem175, Ctsl, Ppp1r15a, Eepd1, Strc, Qng1, Cox16, Gm4962, Sbpl, Pp2d1, Lmod2, Paip1, Supt3, Edn1, Ctsc, Ptp4a1, Apbb1ip,
Cat, Ildr1, Gm12696, Grb10, Cldn4, Hexb, Nefl, Krtap3-2, Selenok, H4c9, Cntd1, Sack1e, Hmgn5, Tlr4, Acp3, Gpx7, Muc13, Dbndd2, Id1, Duox2, Sez6, Tcn2, Rps6-ps4, Apip, Dad1,
Gm7331, Tmem229b, Eln, Pdk4, Xpa, Gm12445, Tmem86a, Krtcap2, Fam174b, Lnx1, Bco2, Nup210l, Gm14434, Lpin2, Fkbp11, Gm8355, Arfgap3, Lipf, Atosa, Hs3st1, Gtf2a1, Litaf, Gm27029, Crispld2, Arl4a,
Pdia6, Bcap31, Fetub, Gm21972, S100a1, Stfa3, Cldn3, Xlr4b, St3gal4, Cldn10, Gm10108, Btg2, Zfp784, Clec2d, Nt5c3, Nrgn, Gramd2b, Fos, Paqr8, Rps27a-ps3, Nck2, Tmsb15l, Cfap36, Agr2, Gm13092,
Smarce1-ps1, Otud7a, Taf7, Ubl3, Ssr2, Gm2830, Spry1, Ly6g6d, Nupr1, Ccl9, Runx2, Mtpap, Zfp36, Tubb3, Cnpy2, Sobp, Trabd2b, Gpsm1, Gm28661, Cnpy4, Smim20, Wsb1, Egr1, Serf1, Plac9,
Gm13835, Spp1, Tcim, Rpusd3, Btd, Gm14519, Igf2, Cd68, Pecam1, Fmo2, Sprr5, Ostc, Wfdc18, Ier3, Plet1, Il1r2, Bean1, Slc13a2, Zfp184, Jun, Rps4l, Duoxa2, Junb, Cradd, Xlr3a,
Sec62, Tmed3, Cldn7, Natd1, Pthlh, Ccn1, Art3, Cryab, Efcab7, Ndufaf3, Klk7, Cldn34c1, Yipf3, Tgfa, Mrps25, Vkorc1, Nos1, Gm10221, RP24-560O24.2, Rnd3, Map3k8, Tas2r141-ps4, Prpsap2, Cystm1, Hnrnpc,
Tspan8, Azgp1, Efhc1, Peg3, Cirsr, Sdf2l1, Gm4332, Gpx8, Rabac1, Calcoco1, Morn2, Zfp605, Zc4h2, Zfp511, Dlx2, Prg4, Polr3gl, Ppp1r3c, Rnf227, Phf11b, Cnn3, Was, Fst, Zfp608, Ino80c,
Gm20431, Gm3650, Gadd45a, Derl3, Wwtr1, Pdia5, Duxbl1, Ntf3, Ttc5, Pnp, 4931414P19Rik, Gm9797, Ahsg, Phlda1, Gm10163, Pnrc1, Aldh1a1, Lipo3, Ccdc90b, Limch1, Itgb3, Klk1b1, AW822252, Procr, Tmem101

Down-regulated or lower (250):
H2-Q6, Ak4, Fam217b, A630001G21Rik, Dip2a, Fstl4, Dgkh, Hivep1, Nudt8, Plac9, Gm14391, Ttc7, Itga2, Ccne1, Maf, Dnmt1, Gm14410, Pole, Gm10642, Catspere2, Gimap3, Dio1, Ncoa3, Slx4, Pkig,
Slc24a5, Pogk, Slc12a5, Bltp3a, Stac3, Phka2, Gstcd, Lig4, Bche, Adcy7, Cdr2, 9030624G23Rik, Bhlhe40, Hsf4, Gga2, Zfp862-ps, Tent4a, Akt3, Gm21778, Gm14416, Gm3436, Casp8ap2, Gm3055, Ano2, Ptprcap,
Bhlhe41, Dvl3, Sack1a, Samd9l, Arpp21, Ptpn21, Lrrc32, Pdzd4, Cebpa, Myo9a, Erdr1x, Cdc14b, Slc6a11, Dhtkd1, Lrrk2, Synm, Cldn12, Vegfa, Zmat3, Camk2g, Gm7609, H2-Q7, Gm8116, Atad2b, Cep126,
Myom3, Adnp, Il22ra1, Uck2, Tmem267, Chd7, Cirbp, Xpo5, Rhbdl1, Lck, Tcap, Fam131c, Acat3, Rap2a, Ppp1r3d, Hsd17b7, Ncam2, Ell3, Selenbp1, Uvssa, Ar, Mill1, Pdk1, Ms4a14, Nrg2,
Cep295, Bcl9l, Jph3, Rbm20, Insl6, Btaf1, Topbp1, Abi3bp, Grap, Akna, Erc1, Pfkm, Gm42878, Arhgap5, Sytl5, Coq10a, Stra6, Skint3, Adamts15, Lonrf3, Nrarp, Ranbp6, Sec14l4, Clec11a, Dcst2,
Pfkfb3, Gm28036, Parp10, Esr1, Rorc, Camkk2, Cry1, Gramd2a, Lsm11, Fstl3, Gm21981, Gm6136, Bcorl1, Gad1, Nfrkb, Wnt2b, Adh1, Agmo, Camkk1, Stat5b, Akr1b8, Marchf9, Pias3, Wdfy2, Rgcc,
Camkv, Ankrd37, Vps8, Gm12435, Pex11a, Atf5, Rbm3, Med20, Bahd1, Bsn, Etnk2, Crkl, Ubr3, Nol3, Hyls1, Kbtbd6, Vwa8, Myo5a, Spsb1, Kif26a, Tsc22d3, Klhl25, Taf9, Lacc1, Ddx25,
Fbp2, Coro7, Nlrc5, Lrch4, Rassf10, Syt4, Zfp382, Ccdc162, Gm28035, Upb1, Gpr68, Pagr1b, Fbxo42, C2, Stk35, Gm14421, Rgs4, Gm2619, Vxn, Zyg11b, Apol9b, Plcl2, Pom121, Mthfd1l, Zc3h12b,
Cdkl2, Dnajb4, Cacna1h, Usp20, Csprs, Acat2, Duxbl1, Piwil2, Pcdhgb1, Ddias, Ppara, Mtf1, Vat1, Gm29609, Idi1-ps1, Gm15710, Grip1, Kbtbd11, Sbf2, Gm13285, Spg11, Capn3, Dnah11, Mtcp1, Tbcd,
Far2, Dpp6, Gm20458, Gm5537, Cryba2, Angel1, Gm20481, Col12a1, Wrn, Nup188, Cntnap1, Oplah, Sp140l2, Adhfe1, 4933427D14Rik, Eif1ad19, Rasa3, Rom1, Tgm2, Tnfsfm13, St6galnac3, Recql4, Amhr2, Axl, Ccdc85c
